GSE87854 FatDiet Day5 Mm Chip Adipose
Homo sapiens, Enrichr library Diabetes Perturbations GEO 2022

Study: GSE87854
Set type: genes differentially expressed in disease samples or models against controls
Resource: https://appyters.maayanlab.cloud/#/Gene_Expression_T2D_Signatures

Up-regulated or higher (168):
SALL1 ANO9 ENKUR PRTN3 DNALI1 CALML3 KL TMEM212 ACACA CLIP4 CALML4 NINL DDIT4L RSPO1 HUNK CDHR5 B4GALNT2 PLSCR2 SLC4A4 TTC9 ST3GAL6 CLMN DDO RSPH10B SOX9
MDK CCDC39 CRABP1 AK7 EGFL6 C2 MMD2 SPP1 CXCL13 TSPAN33 SAXO2 DUSP4 CSRP2 ENO4 ACSBG1 PPIL6 RASD1 DNAJC22 MMRN1 FGFR4 BEX1 ACOT1 TNFRSF11B DMKN TMEM37
RDH16 LRRC34 GABRA3 ACSM3 CDHR4 SLC7A9 SLC1A3 FAM47E SLPI VIL1 DNAJA4 BNC1 FNDC7 OSR1 MCOLN3 CXADR MIA CELSR1 CLRN3 FBLN1 CDC14A LYVE1 GGT1 DKK3 RASSF9
MMP7 PITX2 TMEM229B DIXDC1 CNDP1 LCN2 ADGRG2 RBP1 DYNLRB2 SPOCK2 CLDN2 WT1 CFTR DDC CDA MT3 AQP4 LRRC75B DZANK1 CDH11 STMN2 STK26 FNDC10 TINAG ALOX12
HDC MAK NAPSA DRC12 CADM1 EFHC1 GREM2 IGFBP2 BICD1 HNF4A FLRT2 GIPC2 CCL28 UPK3B RSPH4A BBOX1 CDKL4 PODN CLIC6 CLDN10 CAPSL PLSCR1 KNDC1 TEKT1 KCTD14
SPNS2 IRF4 NET1 PLET1 OLFML3 SLC5A6 CTXN3 FMOD HSPH1 GPM6A AGR3 LRRN4 CHAD SH3BGRL2 MLF1 FOXJ1 GAS6 LHX1 SPAG16 COL8A2 DAO CAMK2N1 XYLB CHRDL1 CFAP43
TTLL3 ELMOD1 GJA1 CKB CIMAP3 NPNT CFAP54 SLC26A3 AEBP1 SFRP1 SLC43A1 TMEM119 CFAP69 CYBRD1 SORCS2 IYD DAB2 ESR1

Down-regulated or lower (155):
ACBD7, ACTG2, ADAM7, AKAP4, ANXA13, AP1S3, APOA1, APOA2, AQP9, ARFGEF3, ARNT2, ASB11, ASPG, ATG4A, ATP10B, ATP13A4, ATP2B3, ATP4A, BASP1, BCL2L15, BHMT, CACNA1B, CAD, CD52, CDC50B,
CDH1, CES5A, CH25H, CHST10, CITED1, CKS2, CLDN23, CLDN3, CLDN8, CNN1, CPN1, CRISP1, CRISP2, CTH, CUZD1, CWH43, CYB561, CYP17A1, DAPL1, DEFB1, DEPDC7, DNAJC10, DSC2, EGF, EHF,
ELOVL2, EMB, ENPP1, EPPIN, ERICH6, ESRP1, FABP1, FGA, FGB, FGG, FOXRED2, GATA3, GC, GLB1L3, GLDC, GSG1, GSTA2, HDAC6, HPDL, HPX, HSPB9, IQCF3, ISG20, KCNK1, KLHL10,
LCN12, LDHC, LIPG, LTF, MAL, MAP7D2, MBNL3, MBOAT2, MFAP3L, MFSD2A, MTHFD2, MYO3B, MYOM2, NCAM1, NDRG4, NPY, NUP210, NXF3, NXPE3, OAZ3, ODAM, ODF1, PANK1, PATE4, PCP4,
PDE8B, PGAP1, PGAP2, PGK2, PIGA, PIP5K1B, PLAC8, PRM1, PRM2, PROM1, PROM2, PSPH, PTGDS, PTGS2, PTPRO, PXYLP1, RAB3C, RAMP1, RAMP3, RGN, RNF128, RNF180, RPL3L, RPRM, RRM2,
SAA1, SCEL, SH3BGRL3, SHMT2, SLC1A1, SLC2A10, SLC35F2, SLC38A4, SLC46A2, SLC7A4, SMARCA1, SMARCD3, SMCP, SPINK8, SPINT4, SPZ1, SS18L1, STAP1, TFAP2B, TM7SF2, TMED6, TMEM150C, TMEM64, TNNC2, TNP1,
TNP2, TOX3, TSSK6, TTR, TXNDC16
